MTOR CPC014 SKB 24H:BRD-A45498368-001-02-2:10
Homo sapiens, KEA3, L1000FWD kinase drug targets library

Content: genes that change under drugs that target the kinase (L1000)

Genes (406):
ABCC3, ABCD3, ACAT2, ACLY, ACOT13, ACTR2, ADA, ADD1, ADGRL2, AK4, AKR1C1, AKR1C2, AKR1C3, AKR7A2, AKT3, ALDH1A1, ALDOC, AMDHD2, AMIGO2, ANK3, ANKRD10, AOX1, APOC1, APOL1, AQP9,
AR, ASNS, ATF3, ATF5, ATP1B1, ATP1B3, ATP2A2, ATP8A1, AZGP1, BCHE, BEX1, BLVRB, BPIFA1, C3, CA12, CALB1, CALD1, CALML4, CAMK2N1, CBX7, CCL2, CCND2, CCNG2, CCNI, CCT2,
CD36, CD52, CD55, CDC25B, CDC42EP3, CDK1, CDK19, CFB, CHD7, CHEK1, CHI3L1, CHN1, CHN2, CIAO3, CIRBP, CIZ1, CKS1B, CLIC4, CNN3, CNPPD1, COCH, COL9A2, COMMD8, CSGALNACT1, CSNK2A1,
CSRP2, CST3, CSTA, CTSZ, CX3CR1, CXCL10, CXCL5, CXCL9, CXCR4, CYB5A, CYP4B1, CYP51A1, DCHS1, DCN, DCXR, DDIT4, DHCR24, DHCR7, DIMT1, DNAJB2, DOCK9, DPP4, DPT, DSG3, DSTN,
DUSP4, DUSP5, EBP, ECHDC2, EDF1, EEIG1, EFEMP1, EFEMP2, EFNB2, EFR3A, EHF, EIF3D, EIF4EBP1, ENAH, EPHA3, EPHB2, EPN2, ESR1, ETS2, EVI2B, FADS2, FAM50A, FASTKD5, FCER1G, FDFT1,
FDPS, FHL1, FKBP1A, FLNA, FNBP1, FXYD2, FXYD3, GABARAP, GAS1, GBE1, GBP1, GCLC, GCLM, GFPT1, GGH, GINS1, GLIPR1, GLUL, GNAI1, GOLPH3L, GPM6B, GPR18, GPR37, GPX2, GSTA4,
GTF2A2, H1-10, H2BC12, H3-3B, HACD1, HBB, HBD, HBP1, HCAR3, HERC6, HIVEP2, HK2, HMGA1, HMGA2, HMGCR, HMGCS1, HOMER3, HOPX, HOXA5, HPRT1, HSD17B11, HSPB8, ID1, IDI1, IFI27,
IFI44, IFI44L, IFI6, IFIT1, IFIT2, IFIT3, IGKC, IL1R1, IL1RN, IL6ST, IRF9, IRS2, ISG15, ITGA3, ITGAE, ITGB3, KAZN, KCNN4, KLF4, KRT13, KRT14, KRT18, KRT5, KRT6A, KRT6B,
KRT7, LDLR, LETMD1, LGALS3BP, LHX2, LINC00342, LMO3, LPCAT1, LRBA, LSM1, LTBP3, LTF, LY6E, LYPD1, LYZ, MAFF, MAGED1, MAP1A, MAP3K5, MARCKS, MCAM, MCOLN3, MDFIC, ME1, MEG3,
MET, MFAP4, MFAP5, MGAT4B, MLLT11, MME, MMP3, MMP7, MMP9, MN1, MPC2, MPZL1, MRPL13, MRPL42, MSMB, MSMO1, MTHFD2, MX1, MYCBP, N4BP2L1, N4BP2L2, NAMPT, NDRG2, NEFH, NFKB2,
NME1, NPC1, NPTX1, NQO1, NR2F2, NRCAM, NRP1, NT5E, NUSAP1, OAS1, OAS2, P4HA1, P4HTM, PAEP, PALLD, PCLAF, PCNA, PCOLCE, PDGFD, PDXK, PEA15, PECAM1, PEG10, PFN2, PGK1,
PHGDH, PHLDA1, PIR, PKIG, PLAAT3, PLAT, PLCB4, PNMA2, POSTN, POU2AF1, PPIC, PPL, PRDX4, PRKCSH, PRSS23, PSAT1, PSD3, PTGDS, PTGER2, PTMA, PTN, PTS, PYCR1, RCN1, RDH11,
RETREG2, RFNG, RGS17, RHOBTB3, RNF167, RPS11, RPS6KA2, RUBCNL, S100A11, S100A14, S100A4, S100A8, S100A9, SAMHD1, SASH1, SCARB1, SCD, SCEL, SCGB1D2, SCGB2A1, SDC2, SDHC, SERPINB13, SERPINB3, SERPINB4,
SERPINF1, SERPING1, SET, SH3GLB2, SKP2, SLC16A1, SLC30A1, SLC31A1, SLC31A2, SLC75A1, SLC7A5, SLC7A8, SORD, SPATA20, SPOCK1, SPRR3, SPRY2, SQLE, ST3GAL5, STAT1, STC1, STX1A, STXBP6, SWAP70, SYBU,
SYT17, TAP1, TASP1, TBC1D4, TCERG1, TCF7L2, TCN1, TFF3, TFPI, TFPI2, TGM2, THSD7A, THY1, TIMM17A, TIMM8B, TLE2, TM4SF1, TMEM47, TMEM97, TNFRSF17, TNIP1, TOB1, TOR1A, TPD52L1, TPP1,
TRA2A, TRAK2, TRIB2, TRIM22, TRIM38, TSPAN13, TSPAN3, TTC3, TUBB6, TUSC3, TWF1, TXNDC9, TXNRD1, UAP1, UAP1L1, UCK2, UPF3A, USP34, VLDLR, VSNL1, VTCN1, WARS1, WSB1, WT1, XAF1,
YWHAH, ZC2HC1A, ZEB1, ZFP36L2, ZNF586, ZNF83
